BRD-K10189430
Homo sapiens, Harmonizome dataset LINCS L1000 CMAP Chemical Perturbation Consensus Signatures

Set type: small molecule perturbation
Association: gene-small molecule associations by differential expression of gene following small molecule perturbation
Measurement: gene expression by L1000 assay

Increased expression (264):
TMCO1 CDK4 CISD1 SYPL1 NELFE HOXB9 PSMB1 POLR1F HAND1 TMEM135 PPM1F LRP6 HDHD5 ADAM9 CTDSP2 ZNF155 NME1 TBC1D8B COPZ1 LARP4 DNAJC9 ACTL6A DUSP12 IMMT CDC50A
CNN3 EIF2B3 TRO PIGK SUCLG1 SLC29A2 NECAP2 RAD23A YIF1A HMGCL ZMYM6 IPO9 VEGFA MCFD2 KRR1 RPAP3 CNGB3 ACADM TIAL1 MRPL9 PPIF RARS1 TUFM PMM2 CCDC6
SEPTIN9 TXNRD1 MEA1 TBX6 ZFPL1 PHOX2B DLAT CLIC4 PECR DPP3 SMARCA1 EIF2B5 APAF1 RFC4 NUP205 PTCD3 HAS2 GYPB HMGN4 TIMM23 MYH4 CST1 SRPRB THAP12 NPPB
ADK UNC13A FANCL MRPL12 SSR3 GNG12 CLIC1 DR1 ORAI3 NAA50 CDC42 ESM1 MED20 IBTK GNG5 LEPROT NME7 ZBED5 UQCC1 ATP2B4 DAPK2 ECT2 ARPC5 TMLHE DBH
NSFL1C UTP14A MAGEH1 SLC25A46 SERBP1 PELO CIAO3 ANXA6 CMAHP EIPR1 KAT8 PSMB6 PPARA MOCS1 ITGAV EFCAB14 RPLP0 TUB NUDT21 SDHC PYCR1 VANGL1 ATP8B2 DOCK6 TBC1D22B
MDH1 CHRNA3 GSTM4 SCFD1 UBE2E1 UTP18 GBE1 ARL1 DRG1 TCF4 DUS1L ARSJ E2F6 ZNF85 UCK2 ELAC1 RO60 TFRC BUB3 KCNJ8 PMF1 WRAP73 RNF7 KCTD20 MAP7D3
FLT3LG WASHC4 ZNF175 FOXK2 CHTOP NDUFS2 PEX19 PKN2 POLR2H PLOD2 CTBS EXT2 CPNE3 UBA2 RAD23B SPAG8 ANKS1B VPS26C NEAT1 TAF1C ZNF395 SLC1A6 CIAO1 EIF2B1 GSTO1
GOT2 TDG CD46 FERMT2 FLOT1 MCCC1 LASP1 NFIX MRPL20 PTK7 LRRC40 MLEC VPS45 CHI3L2 LMAN1 TBCE CUL4B PEF1 PPP2CB SLC25A36 RAC3 SEC13 MRPS22 PLSCR1 TIPRL
WSB2 KTN1 CFL1 ECI2 ATP13A3 NEK7 UNC13B NUP133 CAV2 SRP9 MOCS2 PXDN TEX13A DDX50 RNF14 YES1 BCKDK LIMS1 CACNB4 EIF2B2 TIMM17A EEF1AKMT3 POGK ZNF195 FGG
PCGF2 REPIN1 TARBP2 FTSJ1 NNT PFDN6 SPTSSA PDK1 CGGBP1 SRP54 PSMD7 RPE CIAO2B SNX13 NSMCE4A NOTCH4 APOOL PAPSS2 VDAC2 TRMT1 TMX1 FANCA MRPS18A ALCAM TMED5
ZNF302 ZWINT POLH MORC4 MLF1 SLC66A1 ABT1 ADSL COQ9 SDHB GMPR2 PSMB2 CCND1 CAVIN2

Decreased expression (305):
LOC283683, MT4, SEC14L5, EPHX3, MAGI1, TBX21, POLG2, B3GALT4, PDIA2, B3GNT4, KLRK1, KIAA1614, S1PR5, GPM6B, KLRD1, SPOCK2, PSPC1, CGB3, KLRG1, ARAP2, ABCA2, KCNJ4, HLA-DRB1, CYP2C18, SCN1B,
CADM3, SPAG11B, QPCTL, H2BC13, AFF2, SLC16A6, SH3GL2, CDKN1C, ARL14, TAC1, RPL13P5, TLK2, DGCR5, ATP1A2, ECE2, KIF5C, NACAD, TUBB4A, ADPGK, RNF185, CABP5, CD8B, SFMBT1, RTN1, ZFR2,
CD160, TFF3, CAPN6, BEGAIN, CNP, TRPM3, CEND1, DIXDC1, PCDHGA9, RPA4, SYNGR1, MAEA, FBLN1, SPOCK1, F3, CCR4, NHLH1, PTGDS, KYNU, TMEM35A, YPEL1, HLA-DRA, SETD2, TAOK1, PRKCB,
CYP2C9, RBFOX1, CCP110, ZNF446, FAM193A, KCND3, CTSW, KIF5A, SPAM1, TRHR, CADPS, PRR34, CADM3-AS1, SMPD3, MYO16, TGM3, SSTR3, CD74, GNLY, GAREM1, PSCA, MYT1L, CRYBG3, MYH11, IL12RB2,
LDB3, AVP, PCDH8, OR11A1, BRD3, ZMYM2, NTRK3, BCAS1, ZNF536, KCNMB1, HRH3, SEMA4C, DCLK1, MYL1, VWA7, FCGR1A, BTBD18, PCDH7, FARP2, TYROBP, NIPBL, SEMA4D, TMPRSS15, PCDHA10, ZBTB10,
ELAPOR1, UPK1A, CD79A, LMTK1, ACTL7A, C1S, HEATR1, ZNF556, YWHAH-AS1, LIM2, GPER1, SULT4A1, GRM6, NKG7, MAST1, PDZRN4, FXYD1, LILRB2, TNN, DAPP1, SH3GL3, TIAM2, DES, CRCT1, APOD,
MAFB, AVPR1B, WRNIP1, REEP4, DIP2A, GRIN2A, IL21R, KCNAB2, TDRKH, TPH1, CYP1B1, CFD, ISG20, FAM13B, COBL, CTNND2, PCDH9, NEFH, SIK3, TUBD1, SV2B, KCNMB4, SPAG4, SLC5A2, CTSE,
CAPN9, GRB10, ACKR1, MAN1B1, HAPLN2, CHD7, OR2J2, FAM153A, LIPF, ANKRD40, PIEZO2, TEX14, CHST5, TNFSF11, DIO2, FKBP6, NSG1, SLC7A4, SLC75A1, TNFRSF21, IL10RA, TGS1, NOTCH2NLA, NAAA, FOLH1B,
NLGN4Y, EEF1D, RPH3A, SLCO1A2, ADGRG6, CHRM4, PRDM12, MUC6, KLHL18, IP6K2, TUT7, DHX8, COQ2, PDGFA, OPRD1, ANXA10, FOXN1, PVT1, PENK, IGFLR1, RPL14, DEPDC5, PCDHB1, NEUROD2, GALR3,
LRP2BP, ZNF8, MYO1E, SEL1L3, BEAN1, ZNF721, IL2RG, FGF1, MT1M, ZBTB24, ITM2A, IVL, CES1, AGO4, NRL, DNAH17, MYBPC1, ZNF264, PTENP1, GNG3, PKIA, CCSER2, GJB5, RELN, CHMP4A,
C1R, OR7A10, CCL22, GRM3, GPR137B, MYL2, A4GNT, SKIL, NOC4L, PTPRD, ADGRV1, BRD1, ARSA, SPATA2, CD37, PHLDA3, SSUH2, MMP17, BRINP1, PLXNB3, TAS2R1, PPP2R2B, BEST1, TBXT, KRT84,
BMP5, TMEM59L, TRRAP, OR3A3, DYM, GAD2, MPDZ, CIDEC, SMPD2, LYPD3, WFDC1, TTTY15, ACTL8, NXPE3, FBXO2, PLLP, TNFRSF9, PARD6B, GKN1, CSF1R, PTPRH, KLRC3, LAMC3, KRTAP5-8, CD3G,
DCUN1D4, COLGALT2, LALBA, SSTR2, REV1
